LJP005 HS578T 24H-mitoxantrone-0.04
Homo sapiens, Enrichr library LINCS L1000 Chem Pert

Set type: genes differentially expressed after treatment with a drug or compound
Resource: https://clue.io/

Up-regulated or higher (34):
- AKR1C3 (aldo-keto reductase family 1 member C3)
- ATF5 (activating transcription factor 5)
- CCNE2 (cyclin E2)
- CDC25A (cell division cycle 25A)
- CDC45 (cell division cycle 45)
- CDC6 (cell division cycle 6)
- CDKN1A (cyclin dependent kinase inhibitor 1A)
- DTL (denticleless E3 ubiquitin protein ligase adapter)
- DUSP5 (dual specificity phosphatase 5)
- FEN1 (flap structure-specific endonuclease 1)
- HDAC9 (histone deacetylase 9)
- HERC5 (HECT and RLD domain containing E3 ubiquitin protein ligase 5)
- IFIT1 (interferon induced protein with tetratricopeptide repeats 1)
- KIF5C (kinesin family member 5C)
- KLF4 (KLF transcription factor 4)
- KRT19 (keratin 19)
- LAMP3 (lysosome associated membrane protein 3)
- LEF1 (lymphoid enhancer binding factor 1)
- MAFF (MAF bZIP transcription factor F)
- MCM4 (minichromosome maintenance complex component 4)
- MLLT11 (MLLT11 transcription factor 7 cofactor)
- NEFL (neurofilament light chain)
- PIK3R3 (phosphoinositide-3-kinase regulatory subunit 3)
- RHOB (ras homolog family member B)
- SFN (stratifin)
- SGK1 (serum/glucocorticoid regulated kinase 1)
- SLC25A4 (solute carrier family 25 member 4)
- SNAP25 (synaptosome associated protein 25)
- TGFA (transforming growth factor alpha)
- TNFSF10 (TNF superfamily member 10)
- TRIB2 (tribbles pseudokinase 2)
- TSPAN7 (tetraspanin 7)
- XIST (X inactive specific transcript)
- ZWINT (ZW10 interacting kinetochore protein)

Down-regulated or lower (58):
- ACSL1 (acyl-CoA synthetase long chain family member 1)
- ACTG2 (actin gamma 2, smooth muscle)
- ADK (adenosine kinase)
- AKAP13 (A-kinase anchoring protein 13)
- ANK2 (ankyrin 2)
- ANXA3 (annexin A3)
- ASNS (asparagine synthetase (glutamine-hydrolyzing))
- AUTS2 (activator of transcription and developmental regulator AUTS2)
- CD163 (CD163 molecule)
- CD44 (CD44 molecule (IN blood group))
- CENPA (centromere protein A)
- CHI3L1 (chitinase 3 like 1)
- CHRDL1 (chordin like 1)
- CKAP4 (cytoskeleton associated protein 4)
- CYP1A1 (cytochrome P450 family 1 subfamily A member 1)
- CYP1B1 (cytochrome P450 family 1 subfamily B member 1)
- DDIT4 (DNA damage inducible transcript 4)
- DDX3Y (DEAD-box helicase 3 Y-linked)
- EFEMP1 (EGF-like fibulin extracellular matrix protein 1)
- EIF1AY (eukaryotic translation initiation factor 1A Y-linked)
- FXYD5 (FXYD domain containing ion transport regulator 5)
- GABRP (gamma-aminobutyric acid type A receptor subunit pi)
- GSTO1 (glutathione S-transferase omega 1)
- HMOX1 (heme oxygenase 1)
- HOXA5 (homeobox A5)
- HSPA6 (heat shock protein family A (Hsp70) member 6)
- IRS1 (insulin receptor substrate 1)
- KDM5D (lysine demethylase 5D)
- KIF20A (kinesin family member 20A)
- LAPTM5 (lysosomal protein transmembrane 5)
- LMO4 (LIM domain only 4)
- LOC100506168
- MAFB (MAF bZIP transcription factor B)
- MEIS2 (Meis homeobox 2)
- NRP1 (neuropilin 1)
- PAN2 (poly(A) specific ribonuclease subunit PAN2)
- PCDH9 (protocadherin 9)
- PLK1 (polo like kinase 1)
- PLPP3 (phospholipid phosphatase 3)
- PODXL (podocalyxin like)
- PSRC1 (proline and serine rich coiled-coil 1)
- PTPRZ1 (protein tyrosine phosphatase receptor type Z1)
- PXDN (peroxidasin)
- RPS4Y1 (ribosomal protein S4 Y-linked 1)
- RPS6KA2 (ribosomal protein S6 kinase A2)
- SEC63 (SEC63 protein translocation regulator)
- SLC2A5 (solute carrier family 2 member 5)
- SLC7A7 (solute carrier family 7 member 7)
- SOBP (sine oculis binding protein homolog)
- SPP1 (secreted phosphoprotein 1)
- SRD5A1 (steroid 5 alpha-reductase 1)
- TCF7L2 (transcription factor 7 like 2)
- TCN1 (transcobalamin 1)
- TENT4A (terminal nucleotidyltransferase 4A)
- TFF1 (trefoil factor 1)
- TGFB3 (transforming growth factor beta 3)
- WASHC4 (WASH complex subunit 4)
- ZIC1 (Zic family zinc finger 1)
